Set: benfotiamine-3837
Species: Homo sapiens
Database: Harmonizome dataset CMAP Signatures of Differentially Expressed Genes for Small Molecules
Set type: small molecule perturbation
Association: gene-small molecule associations by differential expression of gene following small molecule perturbation
Measurement: gene expression by microarray

Increased expression (100):
- NCOR2 (nuclear receptor corepressor 2)
- CCNK (cyclin K)
- SOX4 (SRY-box transcription factor 4)
- MIR9-1HG (MIR9-1 host gene)
- LSS (lanosterol synthase)
- SLAMF1 (signaling lymphocytic activation molecule family member 1)
- ESR1 (estrogen receptor 1)
- MAGEB2 (MAGE family member B2)
- DPF1 (double PHD fingers 1)
- TRAK1 (trafficking kinesin protein 1)
- NEUROD1 (neuronal differentiation 1)
- ERCC2 (ERCC excision repair 2, TFIIH core complex helicase subunit)
- SLC16A5 (solute carrier family 16 member 5)
- KMT2A (lysine methyltransferase 2A)
- CCDC87 (coiled-coil domain containing 87)
- MMP14 (matrix metallopeptidase 14)
- DCN (decorin)
- DHX34 (DExH-box helicase 34)
- SVEP1 (sushi, von Willebrand factor type A, EGF and pentraxin domain containing 1)
- FLOT1 (flotillin 1)
- SLC16A3 (solute carrier family 16 member 3)
- ABHD2 (abhydrolase domain containing 2, acylglycerol lipase)
- PLK3 (polo like kinase 3)
- SLC12A4 (solute carrier family 12 member 4)
- TNFRSF25 (TNF receptor superfamily member 25)
- RERE (arginine-glutamic acid dipeptide repeats)
- ITPR1 (inositol 1,4,5-trisphosphate receptor type 1)
- CAV3 (caveolin 3)
- EXTL3 (exostosin like glycosyltransferase 3)
- NFATC1 (nuclear factor of activated T cells 1)
- COL9A3 (collagen type IX alpha 3 chain)
- MMP17 (matrix metallopeptidase 17)
- TTLL1 (TTL family tubulin polyglutamylase complex subunit L1)
- SLC3A1 (solute carrier family 3 member 1)
- GABRB2 (gamma-aminobutyric acid type A receptor subunit beta2)
- SCYL2 (SCY1 like pseudokinase 2)
- CDADC1 (cytidine and dCMP deaminase domain containing 1)
- ARNT (aryl hydrocarbon receptor nuclear translocator)
- TECPR2 (tectonin beta-propeller repeat containing 2)
- IGHG1 (immunoglobulin heavy constant gamma 1 (G1m marker))
- KCNH2 (potassium voltage-gated channel subfamily H member 2)
- SAYSD1 (SAYSVFN motif domain containing 1)
- SLC7A8 (solute carrier family 7 member 8)
- CHST3 (carbohydrate sulfotransferase 3)
- HERC4 (HECT and RLD domain containing E3 ubiquitin protein ligase 4)
- CPQ (carboxypeptidase Q)
- CAMSAP1 (calmodulin regulated spectrin associated protein 1)
- OSBPL10 (oxysterol binding protein like 10)
- MED16 (mediator complex subunit 16)
- PPP2CB (protein phosphatase 2 catalytic subunit beta)
- PPARD (peroxisome proliferator activated receptor delta)
- MYO1C (myosin IC)
- KHK (ketohexokinase)
- CYLD (CYLD lysine 63 deubiquitinase)
- MBNL3 (muscleblind like splicing regulator 3)
- MET (MET proto-oncogene, receptor tyrosine kinase)
- MIOS (meiosis regulator for oocyte development)
- RRBP1 (ribosome binding protein 1)
- RFXAP (regulatory factor X associated protein)
- FHL1 (four and a half LIM domains 1)
- SIRT5 (sirtuin 5)
- CD82 (CD82 molecule)
- SP1 (Sp1 transcription factor)
- EFEMP2 (EGF-like fibulin extracellular matrix protein 2)
- HCN2 (hyperpolarization activated cyclic nucleotide gated potassium and sodium channel 2)
- CMKLR2 (chemerin chemokine-like receptor 2)
- LRRC14 (leucine rich repeat containing 14)
- BTN3A1 (butyrophilin subfamily 3 member A1)
- GPR176 (G protein-coupled receptor 176)
- ASAP1-IT1 (ASAP1 intronic transcript 1)
- CUZD1 (CUB and zona pellucida like domains 1)
- GPR18 (G protein-coupled receptor 18)
- TAB1 (TGF-beta activated kinase 1 (MAP3K7) binding protein 1)
- AKT2 (AKT serine/threonine kinase 2)
- LOXL2 (lysyl oxidase like 2)
- MCM3AP (minichromosome maintenance complex component 3 associated protein)
- DSTYK (dual serine/threonine and tyrosine protein kinase)
- ZER1 (zyg-11 related cell cycle regulator)
- LRP2 (LDL receptor related protein 2)
- HECW1 (HECT, C2 and WW domain containing E3 ubiquitin protein ligase 1)
- PSD4 (pleckstrin and Sec7 domain containing 4)
- OTOR (otoraplin)
- GP6 (glycoprotein VI platelet)
- DAPK3 (death associated protein kinase 3)
- CNTNAP2 (contactin associated protein 2)
- RUNDC3A (RUN domain containing 3A)
- BICDL1 (BICD family like cargo adaptor 1)
- RRN3P1 (RRN3 pseudogene 1)
- BAZ2A (bromodomain adjacent to zinc finger domain 2A)
- TENT5C (terminal nucleotidyltransferase 5C)
- MYOF (myoferlin)
- POFUT1 (protein O-fucosyltransferase 1)
- TP53I11 (tumor protein p53 inducible protein 11)
- PGR (progesterone receptor)
- DICER1 (dicer 1, ribonuclease III)
- NME5 (NME/NM23 family member 5)
- XIAP (X-linked inhibitor of apoptosis)
- RXRB (retinoid X receptor beta)
- ACBD4 (acyl-CoA binding domain containing 4)
- CASP2 (caspase 2)

Decreased expression (98):
ABHD14A ADGRG2 AFAP1 ALS2CL AMH AMPD1 ANKH ARR3 B3GALT4 B9D2 BAX BICRA BTBD8 C10orf95 C22orf46P C4BPA C8orf44 CFD CHRM3 CIC CRLF1 CTNNB1 DEF6 EMSY ENOX1
EPHB6 FAABTP FAM76A FGF4 FLJ22184 FOSL1 GALT GCHFR GPR21 GPT H1-5 H2AC17 H2BC14 H2BC4 H4C3 HDAC5 HOXA4 IFNA14 IFT54 INCENP INO80D IPO8 JMJD4 KCTD7 KLK5
KREMEN2 KRT16 LMNB1 METTL2B MMP15 MTA2 NACA2 NALF1 NOCT NPPA OLFML2A PCOTH PITX2 PLEKHS1 POLL PTPRS QSER1 RNPEPL1 RPL10L RPL23AP32 RPRM S100A9 SLC43A1 SLC52A1 SMARCD3
SPON2 SSBP3 STARD8 TBC1D19 TBL1Y TFF2 TGFB1I1 TONSL TOP6BL TOR4A TRPV1 TUBA3C TUT1 UPP1 USB1 USP27X WDR62 WFDC2 XYLT2 ZMAT4 ZNF134 ZNF358 ZNF639
